# BE-07-NI91_10uM

Organism: Homo sapiens
Source: Harmonizome dataset NIBR DRUG-seq U2OS MoA Box Gene Expression Profiles
Set type: drug perturbation
Association: gene-drug perturbation associations by differential expression of gene following drug perturbation
Measurement: gene expression by RNA-seq

Dose=10uM, Isradipine, Calcium Channel Blockers targeting CACNA1C, CACNA1D, CACNA1S, CACNA2D1, CACNB2, CACNA1H, CACNA2D2 (Novartis, 3784)

Increased expression (62):
- RPL18A (ribosomal protein L18a)
- LSM7 (LSM7 homolog, U6 small nuclear RNA and mRNA degradation associated)
- RPL28 (ribosomal protein L28)
- C19orf33 (chromosome 19 open reading frame 33)
- GAPDH (glyceraldehyde-3-phosphate dehydrogenase)
- RPS9 (ribosomal protein S9)
- RPLP2 (ribosomal protein lateral stalk subunit P2)
- UBA52 (ubiquitin A-52 residue ribosomal protein fusion product 1)
- PHPT1 (phosphohistidine phosphatase 1)
- RPS5 (ribosomal protein S5)
- RPS21 (ribosomal protein S21)
- COX8A (cytochrome c oxidase subunit 8A)
- RPS15 (ribosomal protein S15)
- NDUFA11 (NADH:ubiquinone oxidoreductase subunit A11)
- RPL36 (ribosomal protein L36)
- TMEM258 (transmembrane protein 258)
- FAU (FAU ubiquitin like and ribosomal protein S30 fusion)
- ZNHIT1 (zinc finger HIT-type containing 1)
- POLR2L (RNA polymerase II, I and III subunit L)
- HSPB1 (heat shock protein family B (small) member 1)
- RPS11 (ribosomal protein S11)
- ZNF90 (zinc finger protein 90)
- RPS29 (ribosomal protein S29)
- APOBEC3B (apolipoprotein B mRNA editing enzyme catalytic subunit 3B)
- UBC (ubiquitin C)
- PPDPF (pancreatic progenitor cell differentiation and proliferation factor)
- COX6B1 (cytochrome c oxidase subunit 6B1)
- RPL18 (ribosomal protein L18)
- NDUFS7 (NADH:ubiquinone oxidoreductase core subunit S7)
- RPLP1 (ribosomal protein lateral stalk subunit P1)
- NAA38 (N-alpha-acetyltransferase 38, NatC auxiliary subunit)
- ATP5MF (ATP synthase membrane subunit f)
- SSR4 (signal sequence receptor subunit 4)
- LAMTOR4 (late endosomal/lysosomal adaptor, MAPK and MTOR activator 4)
- RPL38 (ribosomal protein L38)
- CRYAB (crystallin alpha B)
- RPL37A (ribosomal protein L37a)
- RPS3 (ribosomal protein S3)
- GSTP1 (glutathione S-transferase pi 1)
- RPL35 (ribosomal protein L35)
- RPS15A (ribosomal protein S15a)
- ATP6V0B (ATPase H+ transporting V0 subunit b)
- RPS10 (ribosomal protein S10)
- UBB (ubiquitin B)
- RPS16 (ribosomal protein S16)
- MYL12B (myosin light chain 12B)
- RPS19 (ribosomal protein S19)
- TNNI3 (troponin I3, cardiac type)
- METRN (meteorin, glial cell differentiation regulator)
- C12orf57 (chromosome 12 open reading frame 57)
- TIMP1 (TIMP metallopeptidase inhibitor 1)
- TMSB10 (thymosin beta 10)
- RPS17 (ribosomal protein S17)
- PNLDC1 (PARN like ribonuclease domain containing exonuclease 1)
- VPS28 (VPS28 subunit of ESCRT-I)
- RPS27 (ribosomal protein S27)
- RPL37 (ribosomal protein L37)
- KRT17 (keratin 17)
- GPX1 (glutathione peroxidase 1)
- FAM50A (family with sequence similarity 50 member A)
- RPL34 (ribosomal protein L34)
- FES (FES proto-oncogene, tyrosine kinase)

Decreased expression (7):
RBMXL1 MYO5B RTL8C SPPL2A MRGBP LRRC37B SRSF2

Link: https://pubchem.ncbi.nlm.nih.gov/compound/3784
